Organism: Homo sapiens
Source: Harmonizome dataset CMAP Signatures of Differentially Expressed Genes for Small Molecules
Set type: small molecule perturbation
Association: gene-small molecule associations by differential expression of gene following small molecule perturbation
Measurement: gene expression by microarray

Increased expression (100):
ABCA1 ADGRF5 AGPAT4 ANGPTL4 ANKRD6 APBB1 APLP2 APOE APP ASB7 ASPH ATP7A ATXN7L3B AURKA BATF3 BCL11A BTRC CES3 CITED2 CNOT4 CPT1A CSF2 DEPP1 DGCR11 DLL3
DNAJB5 DYRK2 EGFL7 EHD1 FABP4 FBXL7 GLP1R GPRIN2 GTF3C5 HAUS6 IFI6 INPP5B JPT2 KCNAB1 KIF5C KMT5A LPIN1 MASP2 MBTPS2 METTL8 MIIP MINDY2 MNX1 NAALAD2 NFKBIL1
NOP14-AS1 NR2F2 NR4A1 NRCAM NUP160 OPA3 PACS1 PCDHGB5 PDK4 PDS5A PHF3 PIGC PRKCI PRPH PTCRA RAB33A RAB3B RCN3 RECQL5 RNF122 RNF2 ROR1 RPGRIP1L RRN3P1 SCD
SCD5 SDC3 SLC48A1 SLC4A4 SLC5A3 SMAD5 SMYD2 SNAPC2 SPIN1 SPTLC2 TBC1D30 TGFBRAP1 TIMM50 TM7SF3 TRAF4 TRIM14 TRIM25 UCP1 UGT8 WNK1 WSCD1 ZBTB6 ZBTB7A ZNF385D ZNF609

Decreased expression (97):
- AAAS (aladin WD repeat nucleoporin)
- ACTR3B (actin related protein 3B)
- ADAT1 (adenosine deaminase tRNA specific 1)
- AGO3 (argonaute RISC catalytic component 3)
- APH1B (aph-1B gamma-secretase subunit)
- ASPSCR1 (ASPSCR1 tether for SLC2A4, UBX domain containing)
- ATF7IP2 (activating transcription factor 7 interacting protein 2)
- AXIN1 (axin 1)
- BICRA (BRD4 interacting chromatin remodeling complex associated protein)
- BIRC3 (baculoviral IAP repeat containing 3)
- BOLA1 (bolA family member 1)
- CA5BP1 (carbonic anhydrase 5B pseudogene 1)
- CBY1 (chibby 1, beta catenin antagonist)
- CD83 (CD83 molecule)
- CDC42BPB (CDC42 binding protein kinase beta)
- CDIPT (CDP-diacylglycerol--inositol 3-phosphatidyltransferase)
- CHST12 (carbohydrate sulfotransferase 12)
- CLCN2 (chloride voltage-gated channel 2)
- CPED1 (cadherin like and PC-esterase domain containing 1)
- CUL9 (cullin 9)
- DDX54 (DEAD-box helicase 54)
- DNM1 (dynamin 1)
- EEF2KMT (eukaryotic elongation factor 2 lysine methyltransferase)
- EFNA3 (ephrin A3)
- ERF (ETS2 repressor factor)
- ETAA1 (ETAA1 activator of ATR kinase)
- FBXL15 (F-box and leucine rich repeat protein 15)
- FLCN (folliculin)
- FPGS (folylpolyglutamate synthase)
- FSTL3 (follistatin like 3)
- GATAD2A (GATA zinc finger domain containing 2A)
- GLDC (glycine decarboxylase)
- GMIP (GEM interacting protein)
- GRAMD4 (GRAM domain containing 4)
- GSDMD (gasdermin D)
- H2AC8 (H2A clustered histone 8)
- H3C2 (H3 clustered histone 2)
- HOXC5 (homeobox C5)
- HP1BP3 (heterochromatin protein 1 binding protein 3)
- HS1BP3 (HCLS1 binding protein 3)
- INPP5E (inositol polyphosphate-5-phosphatase E)
- ISYNA1 (inositol-3-phosphate synthase 1)
- ITPKC (inositol-trisphosphate 3-kinase C)
- KCTD15 (potassium channel tetramerization domain containing 15)
- KIAA0753 (KIAA0753)
- KLHL36 (kelch like family member 36)
- LRRC61 (leucine rich repeat containing 61)
- MAGEA6 (MAGE family member A6)
- MGRN1 (mahogunin ring finger 1)
- MICAL1 (microtubule associated monooxygenase, calponin and LIM domain containing 1)
- MICALL2 (MICAL like 2)
- MPP3 (MAGUK p55 scaffold protein 3)
- MTMR12 (myotubularin related protein 12)
- MYL5 (myosin light chain 5)
- NOD1 (nucleotide binding oligomerization domain containing 1)
- NUDT11 (nudix hydrolase 11)
- NUP62CL (nucleoporin 62 C-terminal like)
- NUPR1 (nuclear protein 1, transcriptional regulator)
- ODF2 (outer dense fiber of sperm tails 2)
- PAFAH1B2 (platelet activating factor acetylhydrolase 1b catalytic subunit 2)
- PAQR6 (progestin and adipoQ receptor family member 6)
- PARD6A (par-6 family cell polarity regulator alpha)
- PDGFRL (platelet derived growth factor receptor like)
- PLAC8 (placenta associated 8)
- PLCD1 (phospholipase C delta 1)
- PLCG2 (phospholipase C gamma 2)
- PLEKHG6 (pleckstrin homology and RhoGEF domain containing G6)
- POMT2 (protein O-mannosyltransferase 2)
- PPP1R3C (protein phosphatase 1 regulatory subunit 3C)
- PRR15L (proline rich 15 like)
- PTGES2 (prostaglandin E synthase 2)
- RAB3A (RAB3A, member RAS oncogene family)
- RMND1 (required for meiotic nuclear division 1 homolog)
- RPP25 (ribonuclease P/MRP subunit p25)
- SCEL (sciellin)
- SGTA (small glutamine rich tetratricopeptide repeat co-chaperone alpha)
- SHPK (sedoheptulokinase)
- SHROOM2 (shroom family member 2)
- SIRT2 (sirtuin 2)
- SPRY1 (sprouty RTK signaling antagonist 1)
- TBC1D12 (TBC1 domain family member 12)
- TH (tyrosine hydroxylase)
- THBS3 (thrombospondin 3)
- TMEM254 (transmembrane protein 254)
- TMEM8B (transmembrane protein 8B)
- TMSB15A (thymosin beta 15A)
- TNRC6B (trinucleotide repeat containing adaptor 6B)
- TPCN1 (two pore segment channel 1)
- TRABD (TraB domain containing)
- TYW2 (tRNA wybutosine-synthesizing protein 2)
- UBQLN4 (ubiquilin 4)
- UBTD1 (ubiquitin domain containing 1)
- USP6 (ubiquitin specific peptidase 6)
- YIPF1 (Yip1 domain family member 1)
- ZBTB3 (zinc finger and BTB domain containing 3)
- ZNF254 (zinc finger protein 254)
- ZNF767P (zinc finger family member 767, pseudogene)

Set: tiratricol-2096
